Gene set: AB-71-CI37_10uM
Species: Homo sapiens
Database: Harmonizome dataset NIBR DRUG-seq U2OS MoA Box Gene Expression Profiles
Description: Dose=10uM, Deoxypodophyllotoxin, Cyclooxygenase-2 Inhibitors;Angiogenesis Inhibitors;Non-Steroidal Antiinflammatory Drugs targeting CASP3, PTGS2 (Novartis, 345501)
Link: https://pubchem.ncbi.nlm.nih.gov/compound/345501
Set type: drug perturbation
Association: gene-drug perturbation associations by differential expression of gene following drug perturbation
Measurement: gene expression by RNA-seq

Increased expression (1031):
TAGLN, KRT17, ATP6V0B, SDC4, UPP1, CSRP1, MT2A, HRNR, CDC20, HMGA1, PLAUR, TIMP1, LSM7, KRT34, SPHK1, EIF6, SLC52A2, PHLDA2, TSPO, RHOC, PDLIM4, ZNF593, RANGAP1, ARPC4-TTLL3, GAPDH,
SEC61A1, ZYX, LINC02762, BOP1, RPS19BP1, MRPS34, SNRPB, SMAGP, AUP1, KISS1, GUK1, ATOX1, IL11, TOMM40, DVL1, CIB1, RNF145, IMP4, YIF1A, TIMM13, ADRM1, SSR3, SEMA7A, MYDGF, MYL9,
RPL18A, CCL3, PLEC, MAPKAPK2, CLTB, EIF4EBP1, RPL37A, SLC3A2, KRTAP2-3, EIF5AL1, HGS, PCSK7, CDC34, RPL28, SRMS, TRPM2, KIFC3, SLC39A13, QSOX1, ARFGAP1, MT1E, PHC2, LMNA, PIEZO1, RPLP2,
ZNHIT1, MFSD2B, TRAP1, EIF3C, RPS15, C11orf24, EMP3, FXYD5, IL24, TM4SF1, TIMM17B, PSMD2, PES1, PLOD3, PSMD3, EXOSC4, COX8A, HSPA8, PLPP2, CLPTM1, VGF, PFN1, CAVIN1, RPL8, OAZ1,
PFDN2, GALE, PLIN3, IFRD2, AMPD2, TBCB, ETV4, OSBP2, EPHA2, MAPKAPK3, DLGAP4, CLIC1, CD81, SYNGR2, IPO4, ITPA, NAA10, TMEM147, GADD45GIP1, SELENOM, MRPL12, LY6E, PRRX2, CD320, ZNF598,
SYTL3, MAP2K3, WDR46, RHOG, SCAMP3, CST3, LAMTOR1, PYCR1, INSL4, CSK, TGM2, TAGLN2, IRAK1, CCNI, ASL, MRPL4, PIM3, CLMB, P4HB, KRT18, TNIP1, FBXW5, MTLN, SSNA1, NELFB,
FOSL1, TMEM109, MFGE8, INTS11, ATG101, NIBAN2, BCL2A1, WDR74, HYAL2, HSD17B10, DUS1L, CSNK1E, CIAO2B, SH3GL1, JMJD6, MAP7D1, UBB, ALPL, LTBR, SLC25A37, GRINA, HPCAL1, UBTD1, TPM2, UBALD2,
EIF3G, NOC2L, SHISA5, FOXD1, PLOD1, YRDC, SCYL1, RHOF, CD151, NECTIN2, GPSM1, NHP2, ARC, CLPP, KLF16, TNFRSF12A, YDJC, TMEM120B, FGF1, UBA52, MLF2, PPP1R14B, NOP16, ATP5F1D, ZNRD2,
HMOX2, CORO1B, ITGA5, RNASEK, FASTKD4, ARFRP1, PPM1F, SH3BGRL3, MBOAT7, RIPOR1, RFNG, RUVBL2, MICALL1, ITGA3, TRIB3, AP2S1, EHD1, RABAC1, VPS28, CLUH, SSR2, MPG, ATAD3B, DUSP12, NRBP1,
CDC37, ACTN4, MFSD12, WDR1, BCL2L12, POLR1D, EFHD2, PI4KB, POLR2E, POP7, PPY, PRMT1, RSL1D1, RPP21, SSR4, FAAP20, EXTL3, MAFF, FLNC, FKBP4, ATG4B, TRAF1, PTPRF, PPIB, BAK1,
PHB2, RPL31, SCG5, FSTL3, GLIPR1, MPST, NLRP3, CD44, GPATCH4, DNLZ, KCNG1, CYB5R3, TMEM208, TMEM205, ITGB5, SLC75A1, TMEM158, HBEGF, MTCH1, FAU, CHPF, NFKB2, AGPAT2, ARID5A, TPD52L2,
PLEKHJ1, DDX56, SLC66A2, RNF126, URM1, MVP, AHSA1, DHX37, DHX30, TRABD, TSPAN4, RPS2, BOLA2B, TOMM34, B4GALT2, TMBIM1, PLEKHM2, UQCC3, PEX14, PUF60, UCK2, MRPL41, NCLN, FARSA, STX1A,
ATAD3A, SLC7A5, LRRC8A, MAF1, MED15, CAPN15, CTTN, NF2, TRMT61A, CDC42EP1, MRPL52, HSP90AB1, DDOST, VASP, PPP4C, RPL18, RELT, ALG3, SLAMF9, APRT, CTU1, LRWD1, DUSP2, BCAP31, RRP9,
PRELID1, AAK1, COMT, CYSTM1, SLC12A9, USB1, PPP1R18, ELOVL1, RRP12, LGALS1, SPNS1, IMPDH1, LAMB3, PITPNM1, MRPS2, C8orf33, EEF1AKMT4, PPP6R1, ARF1, SLC1A5, PEX16, MZT2B, CDH4, MIIP, DPH2,
HLA-E, SAA2, MGLL, RRP7A, FAM174C, POLR2F, CARD19, PPIF, BCAT2, GRWD1, CKB, LMF2, ENTPD6, COMMD5, MCRIP2, TNFAIP1, CALR, BSG, TOM1, PQBP1, TMBIM6, TAF10, LIMK2, SNU13, DAPK3,
PTPRN, GIT1, TIMM44, NDUFS7, CORO1C, C19orf33, RPL41, HOMER3, TTLL12, ARHGAP22, CUEDC2, SPOCD1, USP36, TRIM27, PRR11, POLD2, LAMA1, UBE2M, MT1X, SMTN, MICOS13, KCNMA1, GSTP1, NXF1, SLC27A4,
NUBP2, EHBP1L1, MAFK, GLRX, ERGIC3, NPDC1, FAM50A, RRP1B, HLA-A, MRPS25, NUDC, RAPGEF1, EXT1, SLC35C1, SYNJ2, EMILIN2, RPL38, HM13, PPP1R15A, PEA15, SLC39A3, CREB5, CENPB, ZDHHC18, SLC19A1,
MMP9, HLA-B, TAPBP, EVA1A, MSX1, ROMO1, PXDN, IL32, S100A2, COX6B1, CD59, DGKD, PRPF31, GAS2L1, RELB, FUS, BAIAP2, ARMC6, TAF6, RPLP1, FKBP2, EDF1, ERCC1, ETNK2, GPR176,
CD63, HDGF, SIGMAR1, TRPC4AP, ARHGDIA, BUD23, CSRNP1, ACTG2, CDC42EP2, ARHGAP1, INF2, MZT2A, POLR2J, METTL26, NRIP3, CORO2B, CENPT, TSPAN17, AEBP1, POLRMT, PRPF19, RAC2, CAPZB, SYP, MON1A,
ARPC1B, NUP93, NDUFV3, HRAS, LSM10, IL18, PTOV1, NT5DC2, MAP1S, SERTAD1, PPIE, TUFM, NDUFA13, ACADVL, GET3, AKAP8L, HSPBP1, LY6K, MOGS, CNN1, SLC25A6, ELOF1, DDX39A, PSMB3, GPAA1,
NTMT1, IMPDH2, DCBLD2, AP1M1, SRL, RGMB, TIMM50, NOL6, ILK, SLC25A39, DOHH, TRMU, NR1H2, OTUB1, MT1H, HSPA4, MDH2, MAD2L2, CAMK2N1, TBC1D9B, MCRS1, UBE2S, WDR18, OSMR, ARL2,
TBL3, KRT15, GPN2, TFE3, TMEM115, PUSL1, SH2D5, UBE2L3, GSTO1, TMUB1, ZFYVE27, SCAND1, RBM38, ZFAND2A, SLC6A8, FLNA, CALB2, GRN, SH2D2A, KCNH8, VSTM1, GDPD5, POMGNT1, MED10, MRTO4,
SACK1G, CCNB1, FASN, TAC4, DCXR, CSNK2B, KATNB1, LRRC59, P3H1, INSC, BCKDK, PLEKHB2, SPSB1, MRPL23, CBX6, ANKRD54, TMEM201, MRPL13, NOSIP, MOB2, AREG, SIRT2, TSC22D4, ZDHHC8, UBE2N,
FGF5, CORO7-PAM16, SNAPC4, NDUFB7, SLC5A6, ANKS3, PINX1, DDX49, PCNX3, S100A9, EGFL7, ZNF316, NUDT1, CCND3, ZNFX1, JOSD2, SNX8, TRIM25, NDUFA9, MAP2K2, POLR3H, MCRIP1, GRK6, KLHL21, AURKAIP1,
RUVBL1, SEC14L3, TROAP, LRRFIP1, MDFI, LONP1, AATF, SZRD1, GPR137, CUEDC1, SMG5, CPSF1, ITM2C, ERRFI1, ATP6V1F, CPNE1, INTS1, CARM1, CCT7, ATP13A2, BYSL, GNL3L, ITPRIP, HMGXB3, FHOD1,
RPL39, ROBO4, FRMD6, STARD3, DPP9, UPK3BL1, TXNL4B, GIPC1, TSSC4, RPS6KA4, FN1, GHDC, GYS1, LRFN4, TNFRSF10B, MANBAL, BRIX1, IDH3G, DPP7, PLAU, TGFB1I1, DHCR7, LGALS3BP, NLE1, B3GAT3,
MARK4, NOC4L, BUD31, RACK1, TWF2, DNMBP, SUPT5H, PSMD8, PPAN-P2RY11, ECSIT, TACC3, NDUFA3, CEP164, ABHD14A-ACY1, GPR3, TEAD4, TMUB2, SLCO4A1, SCO2, PPP1R16A, RPS9, TOMM22, MROH6, LRPAP1, ASB6,
DOK7, PLK1, PRR9, RNF181, DLST, TMEM222, SUN2, PPP2R1A, G0S2, KIRREL3, RPS27, COTL1, UTP18, RALY, CDK16, FLNB, ACTG1, TMEM160, IER3, NME1, C19orf53, DUS3L, MUC12, MEAK7, DGAT1,
PTDSS2, NSUN5, SGTA, TRAF4, B4GALT3, SNAPC2, BCR, SLC25A22, PTDSS1, DDA1, TATDN2, NPM3, MRPS26, CD274, LBHD1, POLR3D, MVD, ERCC2, CAPNS1, LETM1, SELENON, SURF4, NDUFA11, STK11, TRIOBP,
NAT9, ANXA3, ADGRE5, TSPAN9, ESRRA, MPRIP, SLC25A19, ASB1, UNC13D, PLK3, MAPK12, OGFR, ANKRD52, OAF, CDR2L, SERF2, MMP3, TXNL4A, SF3B5, KAT2A, RNASEH1, RUNX1, MGAT4B, PSMD13, SLC38A12,
DCDC2C, YIPF2, TRAF7, RAB1B, JMJD8, RCC1L, NPLOC4, POLR2C, MCL1, AXIN1, RPS18, GTF3C5, UBA1, PSMB6, DMBT1, EXOSC5, NDUFV1, MELTF, NCS1, NEDD4L, DOCK6, GRAMD1B, PSMC3, MXRA7, LDHA,
CLSTN1, MAZ, FKBP10, TMX2, TMEM150A, TMC6, MMP14, MRPL36, RPL35A, EMD, RAD23A, DCTPP1, TBKBP1, SERPINB2, TNPO2, DGAT2, PDRG1, CANT1, ACOT7, AXL, TRAPPC3, ERGIC1, PLA2G15, BEGAIN, BRMS1L,
ZMIZ2, PFDN6, TMED3, FRMD4A, UNC45A, SNRPD2, TPCN1, AVPI1, MAP1LC3B2, NOP2, YIF1B, NOP10, FMNL1, PTRH1, SLX1B, UBE2J2, TWNK, THBS1, TYRO3, ZDHHC24, GTPBP6, RHOT2, FAM107A, ZFPM1, NDEL1,
RHBDF2, TRNP1, ENO1, SSBP4, PPM1G, GOLT1A, UFM1, HYOU1, COL27A1, TIGD5, DUSP5, ENTR1, ACD, LETM2, NFE2L1, AGTRAP, TP53I13, KRT81, SPRED3, RER1, DESI2, DERL1, RPS21, TMEM132A, RPUSD3,
PTGES3L-AARSD1, CARS2, OLAH, DNM2, NDUFB10, ARAP1, HIP1R, FAM89B, CYBC1, BIN3, FDX2, CCT3, ASPSCR1, NR4A1, ANKRD13D, SLC9A1, DYNLRB1, DPF3, COL13A1, LZTR1, PVR, NUP98, ID3, COMMD4, BCS1L,
RPS6KB2, SCARB1, GNB2, EMC7, GNG5, GMPPA, CCDC86, TNIP2, PTGES2, MICAL3, NSMF, SRPRB, REXO1, GALNT18, DNAJB12, TPRN, SLC35F6, PPP3CA, LAMC2, COPE, PIMREG, GFPT2, ST6GALNAC4, SGSH, AGRN,
PMPCA, LDLRAP1, EIF3B, JMJD4, MVB12A, MYO1E, DDAH2, GDI1, MTMR14, ABHD2, PDCD11, MAP3K11, PICK1, CLU, RAB35, ARHGAP18, SMARCD2, FXR2, RFTN1, WDR13, PSMG4, GATAD2A, ANTXR2, TIMM22, TMEM151A,
CLK3, CIAO1, ZSWIM8, S100A6, NAGPA, PGAM5, DRC4, EPN1, LOC112694756, RAB8A, PROSER2, EIF1AD, MRPL54, RNF26, PPT2, PPP2R5B, ADRA2C, STIP1, SPANXB1, OCIAD2, THAP4, KLF2, TPTEP2-CSNK1E, LRRC75A, TOR4A,
BIK, BAG6, DPEP3, ACOD1, CATSPER1, ZNF622, BATF3, ARID3B, RNF40, PRAF2, TTC9B, PLXNA1, LSR, PELP1, PTBP1, PITX1, MLXIP, POLR2I, BAD, TRMT112, DUSP7, EIF2B5, HPS1, ZMYND19, SUV39H1,
KCTD17, TADA3, PLEKHG5, CHMP7, CCDC137, GSK3A, PARP6, WDR45, SRF, SPINDOC, PRR13, DMKN, IGSF8, F12, MAGI1, ARL9, TECR, RPS29, MRPS11, FIBP, CD82, PRICKLE1, PUS1, WDR3, ACTR1A,
VPS4A, ARSA, TSC2, NDUFS8, SLC45A3, SLC4A2, SLC43A3, NFKBIE, JOSD1, SAP30BP, E4F1, MRPS18A, G6PC3, DOT1L, COLGALT1, IFITM3, CTU2, MSRB1, ODF2, ANOS1, NOXO1, AAR2, ALDH1B1, PRMT2IP, NUCB1,
COL22A1, PAXX, NFASC, RBM42, CLCN7, IKBKG

Decreased expression (1119):
TUBB, CLPTM1L, TMSB4X, DHRS2, PCLAF, TPM1, TPT1, MAGED1, EDN2, BMP4, RRM2, PCLO, TMEM37, STMN1, TYMS, PLCXD1, LRRC37B, ID1, EEF1A1, NFKBIA, NHSL2, GNAS, NAP1L1, LOXL4, FTH1,
RPS8, TUBB4B, CAV1, TUBA3C, GINS2, VMP1, BNIP3L, CPA4, MCM6, PRAME, DUT, NDUFAF8, DAND5, TRIR, MATR3, RPL12, TUBB2B, CDKN2C, MAB21L4, RPS4X, ALOX5, CXCL14, HNRNPR, RHOBTB3, UCP2,
GADD45B, HINT3, PLK2, MAGEF1, HSPA1A, TUBA1B, IMPA2, RPS6, CALM2, TUBA1A, IER5, TARDBP, HRCT1, RPS3A, ACKR3, HAPLN1, RPL5, BEX3, MCM3, SRSF3, CXXC5, GABARAP, PDLIM1, RNF187, ABLIM1,
TPGS2, TRIM16, CDKN3, TOP2A, MELK, DEPP1, PARD6G, FAM111A, SOX4, ZXDB, RAB11FIP4, FECH, FOXS1, KANK2, WNT11, ZKSCAN2, SLBP, TMEM98, TMEM14A, APOBEC3B, RNF11, SUMO2, EID1, EIF3L, PLAC8,
BEST1, HSD17B4, XPO1, NPC2, UBE2E3, PXMP2, MTHFD2, PPP1CC, DDB2, RPS12, HAUS4, MXD3, NBEAL1, YWHAH, TMEM106C, SVIP, ITGAE, YWHAQ, ARL4D, F2R, RPL3, MCM7, SUMO4, ANXA10, CDC6,
LMCD1, GLO1, ANXA8L1, PTMA, CDK4, MRFAP1, ERBIN, DAAM2, SRP14, HPS4, HMGB2, HMGN3, ATP5PF, C1orf198, CREB3L4, CDC42EP3, NEFL, TMED10, PER3, NOTCH3, TUBA4A, GTF3A, FEN1, SRSF2, CCNL2,
KHDRBS1, SMYD2, CYB5A, SAC3D1, NDN, AP3S1, CDK2AP1, SSBP2, NACA, CIRBP, SMAD6, CCNG1, TAF9, LRRN1, HINT1, KRT10, TUBB6, HBP1, ANXA5, JUND, C4orf46, ARHGEF40, RPS27L, RPS20, PPP4R1,
MN1, STRBP, NXN, ANP32B, COMMD3, NREP, KREMEN2, PRDX3, GTF3C6, LSM5, GSTM4, SKA2, RPL7, CIAO2A, ARLN, PTGES3, ARL6IP1, PITPNB, DDX17, TCEAL8, AKIP1, PRAG1, PHLDA1, AKR1B1, RYBP,
ELAC1, SNRPG, NBDY, MAGEA1, YY1, RHNO1, HNRNPA1, CSDE1, PDIA6, HNRNPD, B2M, MINDY4, PALLD, KTN1, C1QTNF12, LDHB, FSTL1, RPL6, MYH10, AJUBA, TOR3A, EIF4G2, ERG28, NSD3, PIK3R3,
LRIG1, CHMP1B, MRPL48, HNRNPA2B1, NEURL1B, ARHGAP29, RPL4, ZBTB5, ACAA2, AHNAK2, BIRC7, MTUS1, SDR39U1, UGP2, SCD, RPL23, COBL, LYPD1, CNPY4, HIBADH, S100A10, HENMT1, PLCE1, TAF11, TP73,
JPT1, CFH, GSN, CDKN1C, GPX1, MUSK, VPS41, IRF2BP2, GPX8, HEBP1, KLHDC2, VIM, CDKN2D, PCNA, ARFGAP3, HMGXB4, SLC25A5, TUBA1C, DDX50, CD70, ZWINT, SPARC, CDC42BPA, SMIM29, MCMBP,
SLC12A7, RBL1, GATAD2B, COL16A1, CCDC152, RMI2, S100PBP, AKR7A2, ENAH, DNAJC25-GNG10, PFN2, IFT52, ELAVL1, CSTF2T, CARHSP1, FBXO22, SRSF5, DBI, HNRNPM, FOLR2, SSRP1, FXYD6-FXYD2, BMP5, ISCA2, LAMA5,
OSBPL10, TCF19, MORF4L1, CDKN1B, RAB26, DDIT4, SND1, ST3GAL5, KCNMB4, PGRMC1, MLLT11, TUBB4A, FHL2, IVNS1ABP, LIMS1, RPS23, ZSCAN2, SYNGAP1, ACYP1, TRAM1, CDPF1, CMC4, TCP11L1, RCAN3, RXRA,
FBXL3, EPDR1, SLC38A2, POLR2K, TMEM106B, TMEM123, ACO1, E2F1, CYFIP1, WTAP, CBX2, ADGRD1, TMEM230, ZNF251, RDX, RPL27A, TMEM45A, FDXR, PAPSS1, RHOBTB1, FKBP3, STAU1, SGCB, RBM3, LPCAT3,
RCHY1, MIMS2, MAPK1IP1L, GXYLT2, KRT80, ADNP, RTKN2, LZIC, TSPAN3, RPL9, NIPSNAP2, RPL23A, MDK, ZNF467, WDR41, SPG21, RPS27A, PIK3IP1, NCKAP1, UNG, SOD1, KIF20B, CLCC1, STX2, PAPOLA,
TRO, FANCF, HACD3, MFAP1, MOB3B, DSN1, NCOA1, RAB10, ESCO2, MPLKIP, CTSL, ANAPC16, COA5, PRCP, TM2D3, WDR76, AMIGO2, MOV10, TMPRSS4, BLOC1S6, AMPH, HOXA10, SMAD7, METAP1, VAMP1,
UBE2V2, LACTB, EEF1D, PNMA1, EI24, VPS72, POLR1A, TP53INP1, VASN, SMPDL3B, NPM1, LCTL, DNMT1, TYW2, ADGRG1, SHOC1, GPBP1, RBM4, TNS3, DNAJC19, TAF7, ERV3-1, DERA, SEC61A2, BBC3,
HTATIP2, DPYSL2, ZNF75A, GHITM, EDIL3, ERH, EIF4EBP2, HNRNPC, NDUFAB1, CNIH1, CSDC2, ACTR10, SOX18, HMGN2, DHX9, TOMM7, RASSF4, NANOS3, ZCCHC3, SCX, PURB, NDUFS2, SRD5A1, SELENOT, GNPTAB,
SECISBP2, SGCE, DCTN3, SOCS1, CCDC34, PPP1R21, MCUR1, MSH6, RPS13, ORC6, TMSB15B, SERPINH1, CBFA2T2, METTL9, BCL2L11, SACK1D, FOXO6, ASS1, CBX4, TRA2B, CENPH, DONSON, MAGEA8, CNN3, MAGED4B,
COX7A2L, SH3BGRL, KCNK1, BOD1, JPT2, PRKRA, IFT122, ZBED11, IDH2, PRMT6, EIF4A2, TRIM37, FKBP9, SON, RNF20, RAB2B, SSBP3, SFR1, MAGEA4, NAXE, HSBP1, LARP6, RBM5, PPCS, SNRPN,
CDC23, RAB11FIP1, TMEM107, CBX8, ARL3, TELO2, PRIMPOL, RBM23, SERPINE2, HNRNPA3, ATRX, CRIP2, DIDO1, CALM1, CCDC90B, DDX5, PHLDB2, ZNF404, CLPX, CLSTN3, NFIA, CRYAB, MTERF1, COA6, FANCG,
LSM14A, ZMYM3, COX11, LOC102724023, RPL13A, TUBG1, PEX13, RBPJ, GDNF, DIPK1A, EHBP1, NCOA3, ATPAF1, ORAI3, SEC22A, DNAJC15, HNRNPF, ATAD5, FNDC3B, UBE2D1, KIF4A, IFNGR1, ATXN7L3B, MED20, COL1A1,
MTMR12, GANC, XRCC5, IDH1, MED4, SUCLA2, DNAJC21, SET, MRGBP, SNURF, RPL11, MOCS2, SDC2, YWHAZ, NABP2, PKP2, LGALSL, HTATSF1, UQCRH, PPIC, MRPS16, HNRNPDL, FUNDC2, ISCU, AK5,
CPSF6, TNNI3, SVBP, ATG10, MCM5, MYCBP2, SMIM10L1, YPEL1, PRIM1, KPNA2, EIF5, NMRK1, PUM2, TUT4, UBXN4, TMEM200C, CBX5, SEPTIN2, RAD21, SLC1A3, ZDHHC4, SIVA1, XPC, CABLES2, UBR7,
MPC2, ING3, DARS2, RBBP7, CTSF, SNX7, MPPE1, STRN, C8orf88, CYTL1, GLS2, PEX2, GLIPR2, LDLRAD4, TSPAN31, DCHS2, SEPTIN3, TBC1D2, PIANP, AP5M1, PDGFRL, URI1, MED28, UQCRQ, HIP1,
IDS, LTAP1, TNNT2, BRD3, RARRES2, RBM7, IDE, SLC30A9, NCAPD2, MESD, WDR70, ALDH3A2, PSAT1, ARL4C, BRD7, HYLS1, REV1, SREK1, MTPN, INKA2, NECTIN4, MAD2L1, IFT22, NOVA1, ATP11B,
SNAP29, RNF115, NADK2, TRAPPC2, HDAC2, HUWE1, PFDN1, TP53, TMEM126B, PCGF5, SNAPC1, FAM162A, PIGX, TNFSF9, SYNPO, RBP1, RBM12, CAPZA1, ABR, FZD2, ARID1A, PCBP1, RRAGC, MSMO1, MED21,
HSPB2, COMMD3-BMI1, POMZP3, PRKCH, CRELD2, TOR1AIP1, ZCRB1, NUP42, CAND1, POLA2, PRKD3, LMNB1, NUSAP1, SREBF1, OLA1, ADD3, HSF2, SMAP1, PARP2, SLC39A9, CKLF, ASIC1, PHF21A, RAP2B, CNIH3,
CERK, CTSC, SMCO4, ARRDC3, ZNF33B, DSCC1, TUSC3, TAF12, USP39, GGCT, PTPN2, RIMS3, LAGE3, UBE2L6, NCBP2, KCNH2, LSM3, SPC25, PIP5KL1, ZNF532, CDK1, AXIN2, WASHC5, CYB5R5, IRS1,
DEMA1, TFG, YIPF5, PKNOX1, PPA1, WASHC2A, MOB3C, ING4, CACFD1, ALDH7A1, KAT6A, TMCC2, NQO1, CPA5, FBXO11, SRR, GNPAT, DHRS1, TRIAP1, SPIN3, RTRAF, MTCH2, CDK14, NEIL1, S1PR3,
TMPO, XXYLT1, RUSC1, ZNF664, C1QTNF2, RPL36A-HNRNPH2, SYCP2, FGFR2, PKIB, PINK1, OIP5, TLCD4, EIF3F, HIF1A, ARL8A, MAP1B, C18orf32, PDCD4, ZBTB35, CMTM8, GCFC2, MGST1, FKBP1B, DDX46, RNF8,
PHF20L1, MRTFB, KANK1, CSTF1, CTSV, RECK, MAPK1, SESN3, HOXA11, TMSB15C, FAM161B, PBX1, RARG, NEK2, HSDL2, NCOR1, VRK2, MRPS6, KLK6, PTCD2, STAT1, COMMD6, ZMIZ1, TAF4, SMAD5,
VAMP8, CRIPT, STK32A, SMG1, SCPEP1, IDI1, UBE2J1, NUDCD2, ERCC6L, FIGN, PPP3CB, DCP1B, FAM114A1, LNP1, GNAZ, MRPL33, ANP32E, ST13, SERPINB1, ANKRD2, TRERF1, ANKRD10, TGIF1, CHAMP1, ZNF26,
ZNF362, PTP4A3, SNX5, ARPC5, AKR1C3, BBS4, MAGEA3, DPYSL3, ZNF789, SLAIN2, CHCHD3, RPS24, STAMBP, TEF, FAM156B, HTR1D, TMEM167A, LGALS8, ANXA7, IAH1, TTC23, ZWILCH, OGA, TPD52, ALDH3B1,
MARCKSL1, ZNF785, HECW1, SEMA4D, PPIA, FAM120AOS, SLC6A16, TMEM14B, RHBDL3, ASCC1, FBXO5, KIAA1671, SSC4D, CDC45, ATP5PB, CCDC14, TSPYL5, CASP6, CYTH3, MED13, NCK2, CBX1, NUAK1, CYP26B1, VTI1B,
SELENOH, ERCC6L2, CERS6, PIP4P2, ZNF250, GLRX5, HRK, NUDT15, IMMT, AP4M1, YTHDF1, CEP78, NMT2, USP33, KMT2E, COPA, PDZD11, IGSF3, PJA2, PDGFB, GP6, HMGN1, THNSL2, RPS16, HADH,
DTL, WASL, GPRASP2, CDC25C, RHOA, WWC3, CREB3L1, CCNG2, TUBD1, HNRNPA0, PALM3, TMEM271, EFNA1, TGM1, ALDH9A1, PDHB, DRAM2, ZNF354C, MPP7, FAM168A, NFIB, C16orf95, JAZF1, MTMR2, VPS13D,
EID2B, ZNF627, MICU1, NINL, QSER1, CCDC62, ACTL6A, CYTH1, MTA3, CBY1, LRRC23, SRSF9, GJD3, MTMR9, SKA3, NDUFAF6, SH3BP5, NANOS1, NFIL3, TLK2, COX18, IGSF9, FANCI, DPM1, TNRC6B,
SF1, CHCHD2, FGF21, TMEM40, BMP7, HERC2, RASSF2, TOP2B, TP53I11, SEPTIN6, MINPP1, DTX3L, FEM1B, ATG5, CCDC74B, PGM1, C8orf58, MCCC2, RAI1, ZC4H2, CSE1L, ZNF704, PCDHB16, ANAPC15, CHCHD1,
SLC7A11, COX6C, RAD51B, RTF1, TUB, MAP3K7, RNF34, GNAI1, MASTL, NACA2, FAXC, ZFYVE26, C12orf76, SNX18, COPS4, CUL3, COMMD8, PHF2, ZNF738, CMPK1, STK39, RBFOX2, MAF, NCOA7, DCPH1,
TLCD2, ING5, ABI2, ENC1, TBK1, KCNJ3, APEX1, FRAT2, COPS7A, ADAMTS12, UNC119B, RNF38, CMAS, SMIM8, KPNB1, TRIM22, GPALPP1, LYPLA1, WNT6, BLMH, CAB39, CNBD2, DDX52, RAB9A, RALGPS1,
CCDC71, CCDC117, OSTC, NTAN1, ADI1, KLHL2, CHMP4B, YBX3, NUCKS1, IGFBP5, APLP1, HDDC2, PRPSAP1, ZNF469, RGS9BP, ALOX5AP, ARPP19, RMDN1, JADE1, JPH4, ANKMY2, INTS7, SALL2, BEX4, OCEL1,
OSBPL9, CRLF1, PSMA1, NTPCR, C3orf38, NPR2, CTNNAL1, RNF103-CHMP3, CTDSPL2, RNF213, DEPDC1B, SH3D19, ZNF281, MED9, ARPIN-AP3S2, CGRRF1, ATP6V0E2, TERF2IP, TEFM, TIAL1, C11orf71, CA12, ATP5PO, PPP2CA, SLC25A40,
CENPS-CORT, ZFP62, ACBD7, G2E3, ZNF239, PRKAG1, DACT3, TRIM13, XPO4, DNAJC13, EXO1, CEP192, SF3B1, PATL1, KLHL22, SRBD1, IPO9, PDXK, RSRC1, CENPI, MTHFR, CFDP1, GZF1, RTN4R, IFT20,
ARMC1, ZFAND6, ZFP36L1, MRPL11, POP5, ZNF32, ACTR2, NUAK2, PSIP1, PGK1, ZNF33A, ZNF211, PLEKHG4B, SMIM19, STAU2, LTA4H, RNF135, RXYLT1, GTF2A2
